Organism: Homo sapiens
Source: Enrichr library LINCS L1000 Chem Pert Consensus Sigs
Set type: genes differentially expressed after treatment with a drug or compound
Resource: https://maayanlab.cloud/sigcom-lincs/#/Download

Up-regulated or higher (244):
ABCA3, LAMP5, UPK1B, STXBP1, PFN2, FHL2, NSG1, AMMECR1, TCIM, SCNN1A, JMJD6, KIF5C, DEFB1, FABP6, LMO2, NDP, KAZN, TNFSF10, IGFBP4, ATP6V1B1, CSTA, FGB, THBD, CDHR1, NME5,
NCALD, C2CD5, HAL, COL1A2, MGLL, MT1X, SOSTDC1, NR2F2, PDZRN3, NRGN, TIMM9, TMEM231, TYRP1, EFHC1, PIR, TGFBR3, BNIP1, COL1A1, CERK, JAG1, COX7B, MYCBP, SLC25A12, NPY1R, CHEK2,
METTL9, SPINK5, GNA11, NOL3, RBP1, LRRC23, HSPA1A, PLPP2, HOXC6, IFT52, IL1R1, DZANK1, SPA17, MCAM, OGN, FGG, PKIG, MAOA, COL4A5, SCGB2A2, PIP4K2B, ITGB3BP, MYH10, HSPG2, MKNK2,
NFIB, KIF20A, CDC42, CDK6, COL3A1, IFI27, RPS4Y1, INA, MRPL22, PCGF2, RPL36, LRRC49, PLP2, TFPI2, TFCP2L1, NVL, STMN2, EFNA5, REPS2, EFHC2, TBC1D8, ID1, MGP, EVC, DIRAS3,
CD163, ZBTB10, RASL11B, FAM114A1, ACACA, MAGEA6, LIMCH1, LAPTM4B, NXN, RLN1, HOMER1, NDN, RAB38, ABCC4, TBCB, NMU, IGF2BP3, PRAME, NPTX2, PF4, EPHB2, MT1F, CDK5R1, WT1, APOD,
LAMC1, BTG3, IGFBP2, HSPA2, SELENOP, COL15A1, FBXO5, RGS17, PPBP, PTPRM, PAEP, ASRGL1, HS3ST1, DCN, AKAP12, STUB1, RNASE1, QPCT, COL4A6, CD9, CTSC, RGS13, POLR3K, MALL, RUVBL1,
SMC1A, LYRM4, ADAMTS1, LIMS1, SCGB1A1, ADGRG6, DAAM1, EMP2, AQP1, HMG20B, PLGRKT, C7, IRX5, RELN, DCX, THSD7A, CACNA1D, HMGN3, TSC22D1, ZMYND8, TOX3, TXNDC9, MALT1, DRC9, SFTPA2,
TMSB15A, SYT1, LPP, GULP1, DHRS2, BAD, CYP4B1, NIPSNAP2, SLC38A6, POLR2I, BPHL, ESR1, GEM, SLPI, CACNA2D2, SRPX, FGFR1, DYNC2H1, SPAG6, S100A9, SPON2, TFPI, NRN1, SLC44A4, FCGBP,
PLTP, MDK, MAGEA3, MLF1, PTPN13, RCN1, GNG11, SETBP1, CLGN, DLK1, NINL, FRMD4B, CHRDL1, PRPS2, ABCG1, CDC25B, INSM1, MAP9, TMX4, PDE10A, ETNK1, KRT10, DNALI1, SPAG16, APIP,
GPR143, NAV3, EIF3K, PRKAR2B, HMGB3, SYNGR3, CST6, CRTAC1, CHL1, FABP5, CXCL8, HOXD1, BCHE, TMEM45A, FKBP9, DFFA, ATP5ME, MNS1, PBX1

Down-regulated or lower (247):
TFF1 DLD KPNA2 CASP10 PFKP GPRC5A RAB8A SLCO4A1 GUSB INHBA RETREG2 ZDHHC6 IL32 LAMP1 PGAM1 RBM34 CHMP4A CPE RCAN1 HMGCS2 AKAP11 GGA3 TES THEM6 KIF5B
HDHD3 PSMC2 CHST15 FBP1 CDHR5 UPF3A CLIC3 TNFRSF11B PTN TRIM22 BAZ1B TGIF1 MET RAD23B EIF5A DLG1 PSMG1 GSTT1 FHL1 TLK2 IFRD2 BEX4 SLC2A10 LTF SPINK2
TMEM176A CAP2 SLC7A5 RGCC ACOX1 CAPZA2 EXOSC4 CRYBG1 KCNAB2 CNN3 CERS2 TPP1 SULF1 GC ITGB4 ARL4C BBOX1 DDX39A APOA1 GSAP CYP2J2 SLC17A3 ERBIN TGFB1 SLC5A6
TIMP3 SLAMF7 RARRES2 SCRN1 TARP CEMIP LGALS2 APOLD1 SUPV3L1 XYLT1 UBE3C MAP7 SMPDL3A ACAA2 DSP HIRA LCK HLA-DQA1 HLA-DPA1 ABLIM1 MDFIC CORO1A VPS28 CCND2 SLC12A7
MAF HGS AGT EXOC7 TEX2 SAMD4A FN3KRP EVI2A LPIN2 WAC CANT1 CCDC92 TJP2 FYB1 WIPI2 TNFAIP6 AKR1C3 IVNS1ABP SEC14L1 DIPK1A GREM1 SLC1A1 GSDMB CSK CHST2
ECM1 SIRPA STC2 MED13 FZD2 ADAM12 TMEM158 ZNF365 STX1A PEA15 SLC39A14 VIM CTSV BEX1 DEPP1 TMEM176B PHACTR2 WBP2 GLUL HACL2 PRDX2 FNBP1 GSTA1 KDM5D P2RY13
VNN1 BMP7 RAB27A STAM NMB ATP6V1D TPST2 VPS26A LGALS3BP DNAJC9 CD300A ATP1A2 BID RASGRP1 BCL2L1 HEG1 DENND5A PAH CES2 CYP4F3 PCBP1 RASSF4 CCL2 A1CF SCD
SORD WWC2 DLC1 SLF2 IRF8 PNMA2 HK2 ASL IGSF6 ENPP2 MAN2B1 CHI3L1 RNASE6 KHK TRIP6 DGAT1 CX3CR1 YME1L1 PALLD PRKAG2 PPP1R3C NCK1 SLC1A3 S100A10 LGALS4
ST6GAL1 IL10RA SLC6A14 TP53BP2 F5 NHERF1 CYC1 TRIM37 TUT7 ETFA ALDOB GIMAP6 SLC16A1 PEPD GATM AKAP1 PLPP3 GRB2 MRPS7 CALR SLC47A1 WASHC5 TCN1 FEZ1 GRINA
RANBP1 CTSZ PLOD3 CSRP2 SLC25A1 FABP7 NEBL GIMAP4 ABL1 FEN1 HACD1 PCK2 CCR1 NUP85 SOX9 CDR2L BHMT2 PIEZO1 TGM2 SPOCK2 UBQLN2 EIF2AK1

Gene set: Etiocholanolone
